Organism: Mus musculus (genes given as human orthologs)
Source: ChEA3 benchmark signatures
Content: genes that go up after a single transcription factor is knocked out, knocked down or overexpressed (GEO study)

Genes (230):
BASP1, RPS27A, OPCML, BCL11B, MARCKS, TTC3, NPTN, ADSS2, DNER, MAP2, HNRNPAB, HNRNPH2, FAM171B, ADGRL2, ARMCX2, EEF2, MPPED1, SATB2, PDHA1, DPYSL3, MMD, STMN1, MRFAP1, RNPS1, GNG10,
NR4A3, SYN1, GPM6B, FAT4, SMIM13, STX7, ANAPC5, USP22, INTS6, MAPRE2, ZBTB18, TMSB4X, IVNS1ABP, CAPZA2, DDX3X, NR2F1, NONO, MORF4L2, TUBB2B, ADGRB3, YWHAE, TKT, SLC6A15, L1CAM, CRMP1,
NEDD4, DSTN, FEZ1, SLC25A46, HNRNPA2B1, ATP5F1B, EIF4G2, MTURN, DDX5, AMPH, SLC4A10, SNRPE, FASN, DPYSL2, FAM168B, DHX15, DCX, TUBA1A, NCKAP1, DYNC1I1, LRRN3, DNAJA1, TCF4, MGAT4B, CALN1,
TMEM170B, RPN1, GNB1, HNRNPA3, SSR3, RPL3, GDI2, CALM2, CCZ1, KIFAP3, GPD2, CHL1, CAMK2B, SCARB2, RNF145, ATP9A, RTN3, FMNL2, ZRANB2, DYNC1I2, SERTM1, PPP2R2B, KIF3C, RPL23, TTYH3,
NDFIP1, HNRNPK, ITPR1, FOSL2, CTNNB1, SUMO2, TUBA1B, UBA1, KCTD12, RPL4, CYRIA, EEF1A2, CEP170, NBEA, APP, CD200, SEC61A2, SH3BGRL, BHLHE22, MARCKSL1, MARCHF6, VCP, PTBP2, CCT7, GPM6A,
SRSF1, HNRNPU, CSDE1, CD24, SOX11, HNRNPA0, PTP4A1, FGF13, NXPH3, FOXG1, ATP5F1A, CLSTN2, GLUD1, CCN3, ACTR3, NAP1L4, ITFG1, EIF4A2, RAB6A, RPL39, TTR, HSPA8, EIF4H, CCT6A, KDM2B,
ULK2, ACTG1, MAGED1, NPM1, MFF, SPARCL1, LDB2, PKIA, REEP1, PGRMC1, PRRC2B, SERINC1, PRNP, FAT1, PABPC1, MLLT11, FABP7, ATP2A2, TUBB3, CALM1, PRKAR1A, CCNI, ID2, NEUROD6, CADPS,
ARRDC3, PPP2CA, ATP6V0E2, NREP, CNTN1, EIF5, MAPT, RPRM, ENC1, SPTAN1, LRRC58, EIF3C, ACO2, VPS35, HMGCS1, STT3B, SRSF5, ABI2, XIST, OGA, GPBP1, HSPA5, PTPRZ1, ACTB, MATR3,
CDH2, RTN4, SNX17, NTS, EEF1A1, VSTM2A, PCDHGA10, KLHL23, MEF2C, SERPINI1, JPH4, GNG2, CYRIB, SYT4, SGK1, RPS13, SYBU, ASTN1, PPP2R1A, ACTR3B, ACTR2, FAM124A, LIN7C, WDR45B, PICALM,
MYH10, TCP1, NAE1, CPE, POU3F3

Experiment: ZBTB20 DEFICIENCY MOUSE GSE19513 CREEDSID GENE 544 UP
